Gene set: Ambrisentan
Species: Homo sapiens
Database: Enrichr library LINCS L1000 Chem Pert Consensus Sigs
Set type: genes differentially expressed after treatment with a drug or compound
Resource: https://maayanlab.cloud/sigcom-lincs/#/Download

Up-regulated or higher (246):
ABCC3, ABCC4, ABL1, ACP5, ACSL3, ACTG2, ACTN1, ADA2, ADIPOR2, AGR2, AKAP12, AKR1B1, AKR1C2, AKR1C3, AKR7A2, ALDH1A3, ALOX5, AMIGO2, AMPD3, ANKRD10, ANXA3, APLP2, ARNT2, AXL, AZGP1,
BACE2, BCL2, BMP4, C1QA, CAPG, CAPNS1, CASP10, CCNB2, CCND1, CD40, CD46, CD83, CDK19, CETN2, CH25H, CHMP4A, CHST2, CIT, CNN1, CNPY3, COL16A1, COL4A5, COL9A2, COLEC12, COPS7A,
CRISP3, CRISPLD2, CRYL1, CSAD, CSGALNACT1, CSRP1, CST1, CTSS, CTSZ, CXCL1, CXCL10, CXCL9, CYP24A1, DDAH1, DHRS3, DMBT1, EFNB2, EIF5A, ELF4, EPB41L2, EPS8, ERBB2, FAM114A1, FAM171A1, FBXL12,
FBXO21, FGF13, FGL2, FKBP4, FOLR1, FXYD3, G6PD, GABARAPL1, GALNT12, GALNT3, GALNT7, GCLC, GNA11, GNAS, GPATCH2, GPD1L, GPI, GSAP, GSDMB, HLA-DMB, HMG20B, HSPG2, IARS2, IFITM3, IFRD2,
IFT122, INAVA, INPP5F, IPO5, IRS2, ITGA3, ITGAM, ITPR3, KANK2, KIF20A, KLK3, KRT19, KRT7, LAMA3, LCN2, LGR5, LIMCH1, LPAR6, LPCAT1, LPIN2, LPP, LSS, LTBR, MAGEA3, MAGEA6,
MDK, MEIS2, MLPH, MMP7, MS4A6A, MSMB, MVP, NACC2, NBL1, NCKAP1, NCKAP1L, NNT, NOS3, NPC2, NQO1, NR3C1, NSMF, NXN, ODAM, ODC1, OGFOD3, OLFM4, OSBPL10, P4HA1, PCP4,
PDE10A, PDE4A, PDIA3, PDLIM4, PENK, PFN1, PGAP3, PGD, PIEZO1, PIGB, PIK3CA, PIN1, PITPNC1, PLAT, PLAU, PLEKHB1, PLPP3, PLXND1, PMP22, PNKP, POLR2I, POU2AF1, PPP1R7, PRUNE2, PSMD3,
PTGES, PTGIS, PTP4A3, PXN, PYGL, RAD23B, RARRES1, RBL2, RBPMS, REG1A, RHOBTB3, RNF167, RNPEP, SAMD4A, SCD, SCNN1A, SEC16A, SEMA3C, SEMA3F, SH3BP4, SLC12A7, SLC23A2, SLC25A14, SLC38A10, SLC39A1,
SLC4A4, SMTN, SNAP25, SNX10, SORBS1, SORBS2, SPINT2, SPOCK2, STARD3, STK10, STK39, SVIL, SYPL1, TACSTD2, TAPBPL, TARP, TAX1BP3, TBC1D31, TBC1D4, TBCD, TBL1X, TFF1, TGFA, TGFB1I1, TGFBI,
TGM2, TLE1, TMEM158, TMPRSS2, TNFAIP2, TNFSF13, TPBG, TRAPPC3, TRIB2, TSPAN8, TUBB6, UBL3, VCL, VPS13B, WFDC2, WIPF1, WLS, WT1, WWTR1, XCL1, ZBTB38

Down-regulated or lower (247):
ABHD6, ABLIM1, ACADM, ACAT1, ACAT2, ADD3, ADGRL2, ADM, ADRB2, AGT, ALB, ANOS1, APOB, APOD, APOH, AREG, ARMCX2, ASPN, ATP5F1C, ATP5PO, AZIN1, BAMBI, BBOX1, BCAT1, BCL11A,
BEX1, BLNK, BTG2, CADM1, CALML3, CARMIL1, CCN1, CCN2, CCNC, CD36, CDC123, CDKN1B, CFD, CFLAR, CGRRF1, CHEK1, CHGB, CHIC2, CIAO3, CLU, COBL, COPZ2, COQ8A, COX5B, COX7A1,
COXFA4L2, CRABP2, CRIP1, CRIP2, CRYAB, CSTA, CX3CR1, CXADR, CXCL12, CXCL14, CXCL8, CYB5A, CYCS, DDX21, DLAT, DLD, DNAJB9, DPH2, DSG1, DSG3, DUSP11, EAF2, ECM1, EFCAB14, EGR3,
EREG, EXOC5, F2RL1, FABP4, FAM107A, FAR2, FGB, FKBP5, FLT3, FMO2, FZD3, GABARAPL2, GAS1, GJA1, GLDC, GMFG, GPER1, GPM6B, GPX7, HAL, HBB, HBD, HDAC9, HOMER1, HOPX,
HOXB2, HSPA1A, IER3IP1, IER5, IFIT3, INA, IRF7, IVL, JAM2, KCTD20, KLF4, KLF6, KLK7, KRT1, KRT14, KRT23, KRT5, KRT6B, LGALSL, LMO2, LPL, LRRC17, LRRN3, LY6G6C, MAB21L2,
MAP7, MATN2, MCL1, MCTP1, MED6, MEF2C, MFAP3L, MRPL18, MRPL39, MRPS30, MT1E, MT1F, MT1G, MT1H, MT1HL1, MT1X, MT2A, MYB, MYBPC1, MYCN, MYL1, NDRG2, NDUFB5, NEBL, NMI,
NOLC1, NOTCH3, NTRK2, NTS, NUDT11, OAS2, OPHN1, PDCD4, PEG10, PF4, PI3, PLIN2, PLIN3, PLPPR4, PMAIP1, PNO1, PPBP, PRKCH, PRKCQ, PSMA5, PTGER4, PTN, RAB11FIP1, RBP4, RCAN1,
RDX, RECK, RFTN1, RGS10, RGS13, RGS2, RNH1, RPP14, RPS26, RPS4Y1, RTN2, S100A8, S100A9, SCD5, SCGB1D2, SCGB2A1, SCGB2A2, SCN3B, SELENOP, SEMA6A, SERPINA1, SERPINB2, SERPINB3, SERPINB4, SERPINB5,
SLC17A5, SLN, SNRPG, SPINK2, SPINK5, SPP1, SPRR1A, SPRR1B, SPRR2B, SPRR3, SRGN, SSBP2, STXBP2, SUPV3L1, SUV39H1, SYF2, TCF4, TF, TFAP2A, TFRC, TGFBR3, THBS2, TMEM50B, TP63, TPST2,
TRIM22, TUBB2A, TUBB2B, TUFT1, TWIST1, TXNDC9, TXNL1, TYRP1, UBE2E3, UQCRH, VAV3, VNN1, VPS4B, VTCN1, VTN, WIF1, XPO7, YME1L1, ZFP36, ZFP36L2, ZNF395, ZW10
